# CPC019 HA1E 6H-BRD-K33045404-10.0

Organism: Homo sapiens
Source: Enrichr library LINCS L1000 Chem Pert
Set type: genes differentially expressed after treatment with a drug or compound
Resource: https://clue.io/

Up-regulated or higher (40):
AKAP13, CCNH, BCR, ADH5, ASAP3, CARMIL1, GNAO1, CD7, ATP2A3, COQ8A, CGREF1, CRISP1, FTSJ1, ELK4, CACNB1, ALG12, CREBBP, ETF1, CENPN, ADGRB1, SYNE2, ATN1, C5, APOE, CHD5,
BAHD1, BRD4, ARID3B, CASKIN2, NMT1, GLP2R, DENR, DRAM1, ALPK1, ADCY2, ZNF10, MIR9-1HG, ADCY9, ATG3, MAP2K2

Down-regulated or lower (25):
ASAP2, PRDM16, DYRK1B, OGFOD3, KCNA2, EHD2, SQSTM1, MFNG, HSPG2, TANC2, KRT19P2, CEP72, DTNB, BTF3P11, AKAP9, SMYD3, DYRK2, IQCH, BATF, EPS15, ATP2B3, LAMB4, PRKCI, TCF12, PLEKHH3
